Organism: Homo sapiens
Source: Enrichr library LINCS L1000 Chem Pert
Set type: genes differentially expressed after treatment with a drug or compound
Resource: https://clue.io/

Up-regulated or higher (97):
- AASS (aminoadipate-semialdehyde synthase)
- ACKR4 (atypical chemokine receptor 4)
- ADCK2 (aarF domain containing kinase 2)
- AKT2 (AKT serine/threonine kinase 2)
- ANKRA2 (ankyrin repeat family A member 2)
- AOX1 (aldehyde oxidase 1)
- AP1S1 (adaptor related protein complex 1 subunit sigma 1)
- APBB2 (amyloid beta precursor protein binding family B member 2)
- APMAP (adipocyte plasma membrane associated protein)
- APOE (apolipoprotein E)
- APOF (apolipoprotein F)
- APRT (adenine phosphoribosyltransferase)
- ARHGAP28 (Rho GTPase activating protein 28)
- ATP6V0A1 (ATPase H+ transporting V0 subunit a1)
- ATP6V1G1 (ATPase H+ transporting V1 subunit G1)
- ATXN2L (ataxin 2 like)
- AVEN (apoptosis and caspase activation inhibitor)
- B3GALT4 (beta-1,3-galactosyltransferase 4)
- BAZ2A (bromodomain adjacent to zinc finger domain 2A)
- BCL7C (BAF chromatin remodeling complex subunit BCL7C)
- BMP3 (bone morphogenetic protein 3)
- C11orf71 (chromosome 11 open reading frame 71)
- C1orf116 (chromosome 1 open reading frame 116)
- CA12 (carbonic anhydrase 12)
- CA4 (carbonic anhydrase 4)
- CALCRL (calcitonin receptor like receptor)
- CCND2 (cyclin D2)
- CCR9 (C-C motif chemokine receptor 9)
- CDC14B (cell division cycle 14B)
- CEACAM1 (CEA cell adhesion molecule 1)
- CEP85 (centrosomal protein 85)
- COPS7B (COP9 signalosome subunit 7B)
- COPS8 (COP9 signalosome subunit 8)
- COX7C (cytochrome c oxidase subunit 7C)
- CPA2 (carboxypeptidase A2)
- CSF2RA (colony stimulating factor 2 receptor subunit alpha)
- DICER1 (dicer 1, ribonuclease III)
- DPT (dermatopontin)
- DYNLL1 (dynein light chain LC8-type 1)
- DYRK2 (dual specificity tyrosine phosphorylation regulated kinase 2)
- EI24 (EI24 autophagy associated transmembrane protein)
- ENPP1 (ectonucleotide pyrophosphatase/phosphodiesterase 1)
- EPS8L1 (EPS8 signaling adaptor L1)
- FAM174C (family with sequence similarity 174 member C)
- FAM182B (family with sequence similarity 182 member B)
- FOXC2 (forkhead box C2)
- GABPB1 (GA binding protein transcription factor subunit beta 1)
- GOLGA1 (golgin A1)
- GRK6 (G protein-coupled receptor kinase 6)
- HDAC6 (histone deacetylase 6)
- HEATR1 (HEAT repeat containing 1)
- HLA-DRA (major histocompatibility complex, class II, DR alpha)
- HMOX1 (heme oxygenase 1)
- HNRNPA3 (heterogeneous nuclear ribonucleoprotein A3)
- HSPA1L (heat shock protein family A (Hsp70) member 1 like)
- HSPH1 (heat shock protein family H (Hsp110) member 1)
- IGFBP1 (insulin like growth factor binding protein 1)
- IGFBP2 (insulin like growth factor binding protein 2)
- IGHM (immunoglobulin heavy constant mu)
- IL22RA1 (interleukin 22 receptor subunit alpha 1)
- INKA2 (inka box actin regulator 2)
- JUN (Jun proto-oncogene, AP-1 transcription factor subunit)
- KCNK1 (potassium two pore domain channel subfamily K member 1)
- KDM4A (lysine demethylase 4A)
- KERA (keratocan)
- KIF15 (kinesin family member 15)
- KIF3B (kinesin family member 3B)
- KRIT1 (KRIT1 ankyrin repeat containing)
- LAMB4 (laminin subunit beta 4)
- LAP3 (leucine aminopeptidase 3)
- LEPR (leptin receptor)
- LUM (lumican)
- MRM1 (mitochondrial rRNA methyltransferase 1)
- NEU2 (neuraminidase 2)
- NOTCH1 (notch receptor 1)
- NOX4 (NADPH oxidase 4)
- NR2E3 (nuclear receptor subfamily 2 group E member 3)
- NRF1 (nuclear respiratory factor 1)
- ODR4 (odr-4 GPCR localization factor homolog)
- P4HA2 (prolyl 4-hydroxylase subunit alpha 2)
- PAGR1 (PAXIP1 associated glutamate rich protein 1)
- PDIA6 (protein disulfide isomerase family A member 6)
- PLPBP (pyridoxal phosphate binding protein)
- PNP (purine nucleoside phosphorylase)
- PPFIBP2 (PPFIB scaffold protein 2)
- PPIA (peptidylprolyl isomerase A)
- PRCP (prolylcarboxypeptidase)
- PRDX3 (peroxiredoxin 3)
- PRKX (protein kinase cAMP-dependent X-linked catalytic subunit)
- PTMA (prothymosin alpha)
- SZRD1 (SUZ RNA binding domain containing 1)
- TAPBPL (TAP binding protein like)
- TAX1BP1 (Tax1 binding protein 1)
- TCF12 (transcription factor 12)
- TMEM97 (transmembrane protein 97)
- ZNF83 (zinc finger protein 83)
- ZNF91 (zinc finger protein 91)

Down-regulated or lower (70):
ACHE, ACTR2, ADM, AFF1, AGO2, AKR1C1, AKT3, AOX1, AP1M2, APOBEC3G, AQP1, ARID4B, ASB4, ATP6V0E1, B3GALT1, BLOC1S1, C2CD2, CAMK2B, CASP3, CAT, CCDC106, CD59, CD82, CDK5RAP3, CENPS,
CEP135, CGGBP1, CGREF1, CHD4, CHN2, CLDN7, CLEC4M, CLINT1, CLIP1, CNDP2, COPB2, CSH1, CYFIP2, DAXX, DENR, DMAC2L, DNAJC9, DTX3, FFAR2, FGL1, FRZB, GAPDH, GINS1, GNPDA1, GPR161,
GRIN1, HESX1, HILPDA, HTR3A, IDH2, IL4R, JMJD6, KDSR, KIF2C, NRAS, PCM1, PODNL1, PRR15L, PTPRK, RAMP2, RHOV, TFDP1, TRAPPC6A, TSPAN6, USP14

Gene list: CPC014 PC3 6H-BRD-K01436366-10.0
